Gene list: Tofacitinib_SNU-423
Species: Homo sapiens
Database: Harmonizome dataset Tahoe Therapeutics Tahoe 100M Perturbation Atlas
Description: Tofacitinib perturbation in SNU-423 cell line (Tahoe Therapeutics)
Set type: drug perturbation
Association: gene-drug perturbation associations by differential expression of gene following drug perturbation
Measurement: gene expression by RNA-seq

Increased expression (100):
FRMD4A, IQCJ-SCHIP1, KCNMA1, HMGA2, HDAC9, VCL, INTS6, ZSWIM6, MYOF, TRIO, ANKS1B, ATXN1, BICC1, LDHA, NHS, CADM1, TMEM132D, GLIS3, NEDD4L, FNIP1, CDH13, SDK1, NFAT5, DUSP10, FRMPD4,
PDLIM5, PSD3, ZHX2, TBC1D8, IMMP2L, SLC35F3, DCBLD2, ZFAND3, ERBIN, SQSTM1, PHLDA1, CPEB4, SPOCK1, AKT3, LAMC1, GRB10, PRELID2, SMYD3, COL7A1, SOX9, JAG1, TRIM55, AFF3, RBMS3, FHIT,
PLPP4, UBAP2, PRKCA, HSP90AA1, MED13, MAPK8, EXOC4, WWOX, FBXL7, CTNNA1, TIMP2, SVIL, EXT1, ANKRD1, ABTB2, SMAD2, IARS1, IRS2, ARHGAP24, SUPT3H, USP9X, CREBRF, FER, TLE4, DTNA,
TPM1, AUTS2, DLG1, DDIT3, SLC38A2, WDR27, PTPRK, WASF1, MICAL2, UST, GPR39, KPNA4, EGFR, RPS4X, PALLD, FRMD6, KLHL4, STARD13, ARHGAP22, COG6, ADGRB3, SLC4A7, MBD5, TENM2, TMEM178B

Decreased expression (100):
- NAMPT (nicotinamide phosphoribosyltransferase)
- VIM (vimentin)
- HLA-B (major histocompatibility complex, class I, B)
- IFIT3 (interferon induced protein with tetratricopeptide repeats 3)
- ELL2 (elongation factor for RNA polymerase II 2)
- STAT1 (signal transducer and activator of transcription 1)
- MT2A (metallothionein 2A)
- FN1 (fibronectin 1)
- UGCG (UDP-glucose ceramide glucosyltransferase)
- B2M (beta-2-microglobulin)
- IGFBP3 (insulin like growth factor binding protein 3)
- HIF1A (hypoxia inducible factor 1 subunit alpha)
- IFI16 (interferon gamma inducible protein 16)
- PARP14 (poly(ADP-ribose) polymerase family member 14)
- GAPDH (glyceraldehyde-3-phosphate dehydrogenase)
- TMSB4X (thymosin beta 4 X-linked)
- HLA-E (major histocompatibility complex, class I, E)
- ZMYND8 (zinc finger MYND-type containing 8)
- PLOD2 (procollagen-lysine,2-oxoglutarate 5-dioxygenase 2)
- MYH9 (myosin heavy chain 9)
- SERPINE1 (serpin family E member 1)
- BASP1 (brain abundant membrane attached signal protein 1)
- NDRG1 (N-myc downstream regulated 1)
- STC1 (stanniocalcin 1)
- AKAP12 (A-kinase anchoring protein 12)
- EIF2AK2 (eukaryotic translation initiation factor 2 alpha kinase 2)
- IFI6 (interferon alpha inducible protein 6)
- MARCKS (myristoylated alanine rich protein kinase C substrate)
- CDCP1 (CUB domain containing protein 1)
- RIGI (RNA sensor RIG-I)
- FNDC3B (fibronectin type III domain containing 3B)
- BTG1 (BTG anti-proliferation factor 1)
- RPS6 (ribosomal protein S6)
- HSP90B1 (heat shock protein 90 beta family member 1)
- PTMA (prothymosin alpha)
- GRIN2A (glutamate ionotropic receptor NMDA type subunit 2A)
- MKI67 (marker of proliferation Ki-67)
- ERRFI1 (ERBB receptor feedback inhibitor 1)
- BNIP3 (BCL2 interacting protein 3)
- ADM (adrenomedullin)
- TPT1 (tumor protein, translationally-controlled 1)
- P4HA1 (prolyl 4-hydroxylase subunit alpha 1)
- ZNF292 (zinc finger protein 292)
- ITGB1 (integrin subunit beta 1)
- MXI1 (MAX interactor 1, dimerization protein)
- ICAM1 (intercellular adhesion molecule 1)
- IFITM3 (interferon induced transmembrane protein 3)
- SP100 (SP100 nuclear body protein)
- SOD2 (superoxide dismutase 2)
- CD44 (CD44 molecule (IN blood group))
- PGK1 (phosphoglycerate kinase 1)
- PLSCR1 (phospholipid scramblase 1)
- IFIT2 (interferon induced protein with tetratricopeptide repeats 2)
- STAT3 (signal transducer and activator of transcription 3)
- EIF1 (eukaryotic translation initiation factor 1)
- IFITM1 (interferon induced transmembrane protein 1)
- RNF213 (ring finger protein 213)
- RPS8 (ribosomal protein S8)
- MX1 (MX dynamin like GTPase 1)
- SLC38A1 (solute carrier family 38 member 1)
- IER3 (immediate early response 3)
- HLA-A (major histocompatibility complex, class I, A)
- TOP2A (DNA topoisomerase II alpha)
- CENPF (centromere protein F)
- ZNFX1 (zinc finger NFX1-type containing 1)
- APP (amyloid beta precursor protein)
- SPARC (secreted protein acidic and cysteine rich)
- ZC3HAV1 (zinc finger CCCH-type containing, antiviral 1)
- IFIH1 (interferon induced with helicase C domain 1)
- ERO1A (endoplasmic reticulum oxidoreductase 1 alpha)
- NAV2 (neuron navigator 2)
- ANLN (anillin, actin binding protein)
- ARRDC3 (arrestin domain containing 3)
- SDC4 (syndecan 4)
- TPM4 (tropomyosin 4)
- RTN4 (reticulon 4)
- ENO1 (enolase 1)
- LRRFIP1 (LRR binding FLII interacting protein 1)
- ARL6IP1 (ARL6 interacting reticulophagy regulator 1)
- RPL36A (ribosomal protein L36a)
- PAPPA (pappalysin 1)
- CTSB (cathepsin B)
- OSMR (oncostatin M receptor)
- FTH1 (ferritin heavy chain 1)
- RND3 (Rho family GTPase 3)
- PMP22 (peripheral myelin protein 22)
- RNF24 (ring finger protein 24)
- ESYT2 (extended synaptotagmin 2)
- UBA6 (ubiquitin like modifier activating enzyme 6)
- MAP3K5 (mitogen-activated protein kinase kinase kinase 5)
- NPEPPS (aminopeptidase puromycin sensitive)
- RBPJ (recombination signal binding protein for immunoglobulin kappa J region)
- EGR1 (early growth response 1)
- SYAP1 (synapse associated protein 1)
- YWHAZ (tyrosine 3-monooxygenase/tryptophan 5-monooxygenase activation protein zeta)
- C3 (complement C3)
- PHLDB2 (pleckstrin homology like domain family B member 2)
- CALM2 (calmodulin 2)
- COL1A2 (collagen type I alpha 2 chain)
- RRBP1 (ribosome binding protein 1)
